Set: CRCGN014_HEPG2_3H:F14
Species: Homo sapiens
Database: Harmonizome dataset Carcinogenome Chemical Perturbation Carcinogenicity Signatures
Description: (e)-n-(4-(2-(3-methyl-6-oxocyclohexa-2,4-dien-1-ylidene)hydrazinyl)phenyl)acetamide 21.54 um perturbation at 3 h in HEPG2 (Carcinogenome)
Set type: small molecule perturbation
Association: gene-small molecule perturbation associations by differential expression of gene following small molecule perturbation
Measurement: gene expression by L1000 assay

Increased expression (21):
TIMM22 P4HTM ST3GAL5 ABCC5 GNAI1 CXCL2 TXNL4B MAP7 CYCS HYOU1 TAC4 FCHO1 HOXA10 MTPAP IFT88 CCL2 TERT ADH5 RPS6KA1 ZBTB18 TRIM37

Decreased expression (30):
CCNB2, LDHD, ADI1, GNAS, MAPK13, NGRN, GOLT1B, LSM5, IARS2, CDKN1B, HSD17B11, PPP2R3C, CASP7, IDH1, SLC7A5, ZNF586, PCNA, CCNC, NDEL1, SNX11, RFC2, CSK, DERA, EIF5, GABRG2,
LRRC47, AOC3, RPS12, TAC1, SEC11A
